# LJP006 HCC515 24H-linifanib-10

Organism: Homo sapiens
Source: Enrichr library LINCS L1000 Chem Pert
Set type: genes differentially expressed after treatment with a drug or compound
Resource: https://clue.io/

Up-regulated or higher (138):
- LAPTM5 (lysosomal protein transmembrane 5)
- ARMC8 (armadillo repeat containing 8)
- FN1 (fibronectin 1)
- SLC39A8 (solute carrier family 39 member 8)
- DAPK1 (death associated protein kinase 1)
- NTRK2 (neurotrophic receptor tyrosine kinase 2)
- NKX3-1 (NK3 homeobox 1)
- CALML5 (calmodulin like 5)
- TXNIP (thioredoxin interacting protein)
- XIST (X inactive specific transcript)
- MAOA (monoamine oxidase A)
- KRT5 (keratin 5)
- PTGER4 (prostaglandin E receptor 4)
- CLIC4 (CLIC family member 4)
- TARP (TCR gamma alternate reading frame protein)
- OSR2 (odd-skipped related transciption factor 2)
- PTX3 (pentraxin 3)
- TCF4 (transcription factor 4)
- ATP1A1 (ATPase Na+/K+ transporting subunit alpha 1)
- VNN1 (vanin 1)
- CST3 (cystatin C)
- SERTAD2 (SERTA domain containing 2)
- IL1RN (interleukin 1 receptor antagonist)
- MMP7 (matrix metallopeptidase 7)
- CDC42 (cell division cycle 42)
- MFHAS1 (multifunctional ROCO family signaling regulator 1)
- SERPINA3 (serpin family A member 3)
- CD59 (CD59 molecule (CD59 blood group))
- SDC4 (syndecan 4)
- CDH1 (cadherin 1)
- CDKN2A (cyclin dependent kinase inhibitor 2A)
- SDC2 (syndecan 2)
- AHNAK (AHNAK nucleoprotein)
- KRT6A (keratin 6A)
- BBX (BBX high mobility group box domain containing)
- RNASE1 (ribonuclease A family member 1, pancreatic)
- LMO2 (LIM domain only 2)
- UGCG (UDP-glucose ceramide glucosyltransferase)
- SFN (stratifin)
- GABPB1 (GA binding protein transcription factor subunit beta 1)
- CCNI (cyclin I)
- CSTA (cystatin A)
- SPRR3 (small proline rich protein 3)
- CSGALNACT2 (chondroitin sulfate N-acetylgalactosaminyltransferase 2)
- DAAM1 (dishevelled associated activator of morphogenesis 1)
- DNM1L (dynamin 1L)
- MAFB (MAF bZIP transcription factor B)
- BNIP3L (BCL2 interacting protein 3 like)
- PRG2 (proteoglycan 2, pro eosinophil major basic protein)
- CD14 (CD14 molecule)
- PRNP (prion protein (Kanno blood group))
- MTSS1 (MTSS I-BAR domain containing 1)
- EGFR (epidermal growth factor receptor)
- CYTL1 (cytokine like 1)
- MPO (myeloperoxidase)
- PDLIM5 (PDZ and LIM domain 5)
- IFI27 (interferon alpha inducible protein 27)
- HBB (hemoglobin subunit beta)
- IGFBP7 (insulin like growth factor binding protein 7)
- PLEKHF2 (pleckstrin homology and FYVE domain containing 2)
- RALGDS (ral guanine nucleotide dissociation stimulator)
- IL33R (interleukin 33 receptor)
- KRT6B (keratin 6B)
- SPP1 (secreted phosphoprotein 1)
- SKP1 (S-phase kinase associated protein 1)
- MAP7 (microtubule associated protein 7)
- SCARB2 (scavenger receptor class B member 2)
- STC1 (stanniocalcin 1)
- SPRR1A (small proline rich protein 1A)
- ATP2B1 (ATPase plasma membrane Ca2+ transporting 1)
- CITED2 (Cbp/p300 interacting transactivator with ED-rich tail 2)
- AMD1 (adenosylmethionine decarboxylase 1)
- PDIA3 (protein disulfide isomerase family A member 3)
- CLU (clusterin)
- KRT14 (keratin 14)
- NDRG1 (N-myc downstream regulated 1)
- SLC6A8 (solute carrier family 6 member 8)
- PPBP (pro-platelet basic protein)
- HOMER2 (homer scaffold protein 2)
- GPNMB (glycoprotein nmb)
- TNPO1 (transportin 1)
- AQP3 (aquaporin 3 (Gill blood group))
- OAT (ornithine aminotransferase)
- HMGCS1 (3-hydroxy-3-methylglutaryl-CoA synthase 1)
- GLUL (glutamate-ammonia ligase)
- ATP1B1 (ATPase Na+/K+ transporting subunit beta 1)
- SERPINB2 (serpin family B member 2)
- DEGS1 (delta 4-desaturase, sphingolipid 1)
- BAG3 (BAG cochaperone 3)
- PIK3R1 (phosphoinositide-3-kinase regulatory subunit 1)
- DICER1 (dicer 1, ribonuclease III)
- TWSG1 (twisted gastrulation BMP signaling modulator 1)
- ENC1 (ectodermal-neural cortex 1)
- STOM (stomatin)
- JAG1 (jagged canonical Notch ligand 1)
- RAD23B (RAD23 nucleotide excision repair protein B)
- TACSTD2 (tumor associated calcium signal transducer 2)
- H2BC8 (H2B clustered histone 8)
- AQP1 (aquaporin 1 (Colton blood group))
- HBD (hemoglobin subunit delta)
- ECPAS (Ecm29 proteasome adaptor and scaffold)
- DLX5 (distal-less homeobox 5)
- RNF138 (ring finger protein 138)
- SELENOP (selenoprotein P)
- IDS (iduronate 2-sulfatase)
- FEM1B (fem-1 homolog B)
- SPRR1B (small proline rich protein 1B)
- ZCCHC10 (zinc finger CCHC-type containing 10)
- FOLR1 (folate receptor alpha)
- KDM7A (lysine demethylase 7A)
- TMEM47 (transmembrane protein 47)
- SPTLC2 (serine palmitoyltransferase long chain base subunit 2)
- ACP3 (acid phosphatase 3)
- LYPD3 (LY6/PLAUR domain containing 3)
- SPARC (secreted protein acidic and cysteine rich)
- LTBP1 (latent transforming growth factor beta binding protein 1)
- ABCC4 (ATP binding cassette subfamily C member 4 (PEL blood group))
- RYBP (RING1 and YY1 binding protein)
- GUCY1A1 (guanylate cyclase 1 soluble subunit alpha 1)
- S100A8 (S100 calcium binding protein A8)
- ABI1 (abl interactor 1)
- TSPAN13 (tetraspanin 13)
- USP33 (ubiquitin specific peptidase 33)
- TFPI (tissue factor pathway inhibitor)
- ACSL3 (acyl-CoA synthetase long chain family member 3)
- BCAT1 (branched chain amino acid transaminase 1)
- PKP1 (plakophilin 1)
- HSPA13 (heat shock protein family A (Hsp70) member 13)
- GATAD2A (GATA zinc finger domain containing 2A)
- MMP9 (matrix metallopeptidase 9)
- CXCL14 (C-X-C motif chemokine ligand 14)
- MSN (moesin)
- CPB1 (carboxypeptidase B1)
- IL1RAP (interleukin 1 receptor accessory protein)
- COL4A5 (collagen type IV alpha 5 chain)
- EMP1 (epithelial membrane protein 1)
- HK1 (hexokinase 1)
- TUBB2A (tubulin beta 2A class IIa)

Down-regulated or lower (130):
- ABCC3 (ATP binding cassette subfamily C member 3)
- ABCC6 (ATP binding cassette subfamily C member 6)
- ACTA2 (actin alpha 2, smooth muscle)
- AGR2 (anterior gradient 2, protein disulphide isomerase family member)
- AKR7A2 (aldo-keto reductase family 7 member A2)
- ALDH3B1 (aldehyde dehydrogenase 3 family member B1)
- AMIGO2 (adhesion molecule with Ig like domain 2)
- ARFIP2 (ARF interacting protein 2)
- ATP5PD (ATP synthase peripheral stalk subunit d)
- ATP6V1D (ATPase H+ transporting V1 subunit D)
- AURKB (aurora kinase B)
- BEX3 (brain expressed X-linked 3)
- BHLHE41 (basic helix-loop-helix family member e41)
- BRCA1 (BRCA1 DNA repair associated)
- BTG2 (BTG anti-proliferation factor 2)
- C3 (complement C3)
- CADPS2 (calcium dependent secretion activator 2)
- CAPN3 (calpain 3)
- CBR1 (carbonyl reductase 1)
- CCDC90B (coiled-coil domain containing 90B)
- CDK4 (cyclin dependent kinase 4)
- CEP15 (centrosomal protein 15)
- CHMP4A (charged multivesicular body protein 4A)
- CISD1 (CDGSH iron sulfur domain 1)
- COA3 (cytochrome c oxidase assembly factor 3)
- COG4 (component of oligomeric golgi complex 4)
- COL5A1 (collagen type V alpha 1 chain)
- COMMD4 (COMM domain containing 4)
- DACT1 (dishevelled binding antagonist of beta catenin 1)
- DALRD3 (DALR anticodon binding domain containing 3)
- DDB2 (damage specific DNA binding protein 2)
- DNPH1 (2'-deoxynucleoside 5'-phosphate N-hydrolase 1)
- EAPP (E2F associated phosphoprotein)
- FADS1 (fatty acid desaturase 1)
- FANCI (FA complementation group I)
- FBXO9 (F-box protein 9)
- FEN1 (flap structure-specific endonuclease 1)
- FKBP3 (FKBP prolyl isomerase 3)
- GALE (UDP-galactose-4-epimerase)
- GBP2 (guanylate binding protein 2)
- GMPPB (GDP-mannose pyrophosphorylase B)
- GMPR2 (guanosine monophosphate reductase 2)
- GRAMD1B (GRAM domain containing 1B)
- HACD1 (3-hydroxyacyl-CoA dehydratase 1)
- HAUS4 (HAUS augmin like complex subunit 4)
- HDAC6 (histone deacetylase 6)
- HNMT (histamine N-methyltransferase)
- IFI35 (interferon induced protein 35)
- IMPDH2 (inosine monophosphate dehydrogenase 2)
- INPP4B (inositol polyphosphate-4-phosphatase type II B)
- IRS2 (insulin receptor substrate 2)
- KRT18 (keratin 18)
- KRT7 (keratin 7)
- KRT8 (keratin 8)
- LGALS3BP (galectin 3 binding protein)
- LRP10 (LDL receptor related protein 10)
- MCM3 (minichromosome maintenance complex component 3)
- MCM7 (minichromosome maintenance complex component 7)
- MEA1 (male-enhanced antigen 1)
- MINDY1 (MINDY lysine 48 deubiquitinase 1)
- MRPL12 (mitochondrial ribosomal protein L12)
- MRPL23 (mitochondrial ribosomal protein L23)
- MRPS16 (mitochondrial ribosomal protein S16)
- MRPS7 (mitochondrial ribosomal protein S7)
- MSRB1 (methionine sulfoxide reductase B1)
- NEB (nebulin)
- NIPSNAP1 (nipsnap homolog 1)
- NIT1 (nitrilase 1)
- NQO1 (NAD(P)H quinone dehydrogenase 1)
- OAS1 (2'-5'-oligoadenylate synthetase 1)
- OAS3 (2'-5'-oligoadenylate synthetase 3)
- ORMDL2 (ORMDL sphingolipid biosynthesis regulator 2)
- OXLD1 (oxidoreductase like domain containing 1)
- PAFAH1B3 (platelet activating factor acetylhydrolase 1b catalytic subunit 3)
- PECR (peroxisomal trans-2-enoyl-CoA reductase)
- PEG10 (paternally expressed 10)
- PHYH (phytanoyl-CoA 2-hydroxylase)
- PLAAT3 (phospholipase A and acyltransferase 3)
- PLPP2 (phospholipid phosphatase 2)
- PNMA2 (PNMA family member 2)
- POLD4 (DNA polymerase delta 4, accessory subunit)
- POP4 (POP4 ribonuclease P/MRP subunit)
- POP5 (POP5 ribonuclease P/MRP subunit)
- POU2AF1 (POU class 2 homeobox associating factor 1)
- PPARG (peroxisome proliferator activated receptor gamma)
- PRORP (protein only RNase P catalytic subunit)
- PSPH (phosphoserine phosphatase)
- PSRC1 (proline and serine rich coiled-coil 1)
- PTP4A1 (protein tyrosine phosphatase 4A1)
- QPCT (glutaminyl-peptide cyclotransferase)
- RBM3 (RNA binding motif protein 3)
- RFX5 (regulatory factor X5)
- RNF128 (ring finger protein 128)
- RRM1 (ribonucleotide reductase catalytic subunit M1)
- RRM2 (ribonucleotide reductase regulatory subunit M2)
- RWDD2B (RWD domain containing 2B)
- RXYLT1 (ribitol xylosyltransferase 1)
- SDR39U1 (short chain dehydrogenase/reductase family 39U member 1)
- SLC25A11 (solute carrier family 25 member 11)
- SLC37A4 (solute carrier family 37 member 4)
- SLC38A1 (solute carrier family 38 member 1)
- SNF8 (SNF8 subunit of ESCRT-II)
- SOX9 (SRY-box transcription factor 9)
- SPATS2L (spermatogenesis associated serine rich 2 like)
- SPINK1 (serine peptidase inhibitor Kazal type 1)
- STRA13
- SULF1 (sulfatase 1)
- TAF10 (TATA-box binding protein associated factor 10)
- TFF1 (trefoil factor 1)
- TFF3 (trefoil factor 3)
- TGM2 (transglutaminase 2)
- THTPA (thiamine triphosphatase)
- TIMM8B (translocase of inner mitochondrial membrane 8 homolog B)
- TMEM126B (transmembrane protein 126B)
- TMEM135 (transmembrane protein 135)
- TMEM14A (transmembrane protein 14A)
- TOP2A (DNA topoisomerase II alpha)
- TP53I3 (tumor protein p53 inducible protein 3)
- TPBG (trophoblast glycoprotein)
- TPM2 (tropomyosin 2)
- TRIP6 (thyroid hormone receptor interactor 6)
- TSPAN8 (tetraspanin 8)
- TTC39A (tetratricopeptide repeat domain 39A)
- TYMS (thymidylate synthetase)
- UBE3B (ubiquitin protein ligase E3B)
- UCP2 (uncoupling protein 2)
- VIL1 (villin 1)
- WDR13 (WD repeat domain 13)
- WDR45 (WD repeat domain 45)
- ZWINT (ZW10 interacting kinetochore protein)
